Set: PEX6
Species: Homo sapiens
Database: Harmonizome dataset CM4AI KOLF21J CRISPRi Gene Perturbation Atlas
Description: peroxisomal biogenesis factor 6. This gene encodes a member of the AAA (ATPases associated with diverse cellular activities) family of ATPases. This member is a predominantly cytoplasmic protein, which plays a direct role in peroxisomal protein import and is required for PTS1 (peroxisomal targeting signal 1, a C-terminal tripeptide of the sequence ser-lys-leu) receptor activity. Mutations in this gene cause peroxisome biogenesis disorders of complementation group 4 and complementation group 6. [provided by RefSeq, Oct 2008] (NCBI Entrez Gene Database, 5190)
Set type: gene perturbation
Association: gene-gene perturbation associations by differential expression of gene A following perturbation of gene B
Measurement: gene expression by RNA-seq

Increased expression (207):
GGT5, NPPC, XAF1, SPAM1, MUC1, EPPIN, TNNI1, SOX18, KRT20, NRAP, BYSL, UCN, CEMP1, PCDHA2, FOXD1, SECTM1, LOC390937, CPNE6, TBX20, AKAP8, HRH1, NYAP2, GJB3, MUC5B, DSG3,
BIRC7, NRROS, CA7, TNFRSF9, C1orf141, LRRC10B, LCN12, KCNE2, PSCA, RFPL3, HCRTR2, PECAM1, PAX7, GFAP, ASB17, OLFM4, RSPO1, ADH1A, SSTR5, GYPA, GPR21, CLEC5A, TBC1D3I, HAO2, C3AR1,
UNC93A, YIPF7, ROPN1B, CXCL13, SIM1, AHNAK2, DUSP5, GNGT2, RIOX2, ANGPTL8, TMT1B, LOC124904411, CTXND1, MYMK, CIBAR2, GSG1L2, ELOA2, CIROP, PTGR3, FAIM, KRT86, PDF, S100B, NPFF, RASAL3,
ZNF257, CFAP45, SIM2, SPEGNB, TRIM63, TUBA3E, ATP2B3, TACR2, UTS2, SMLR1, ASB4, DOK2, TSPAN8, SPATA25, CFC1, CSF3, METTL3, OOSP1, LTBP2, RIMBP3C, PKDREJ, TBPL1, CPO, KCNC2, GNG4,
PRSS55, ZCCHC12, TEX12, ZNF596, SLC11A1, PTGDR, MC5R, SUN5, POU3F3, ZNF843, FSHR, RGCC, ALDH18A1, IL1B, FAM177B, CPA2, ANKRD61, CTAGE4, AQP7, FCHO2, AGXT2, BTNL9, EVPLL, TTLL10, RAB40A,
MUC13, VWA3A, VWA3B, CLIC5, MGAT5B, SLITRK1, GPR68, GPR62, RGS8, NMBR, C2orf78, WNT10B, SLC39A10, TAS2R13, SMPD3, DRC7, NAA11, GOLGA8K, MISP, NPIPA3, LONRF3, BSDC1, FGF6, SMCO1, REV1,
CETP, CD8B, NNMT, HK3, CHIT1, TGM6, ANXA8, PDCD1LG2, LPO, OR6B1, NPR3, DMRT3, OR5A2, CYP4B1, TGM3, SLC39A9, FZD7, TMEM42, PRPF4, PLCG1, CTSO, MEIS1, SLC6A8, BRF2, HDX,
LLGL2, PEDS1, ANKRD17, RNF7, MLEC, BBS7, TTC16, NCOA6, TLE6, CCNO, ANKRD63, SPRR2F, NDE1, C9orf85, DYDC2, TP53I3, WDR55, NKAIN4, POLR2J3, HMGN2, IKZF5, NRBP2, SSR4, M6PR, USP12,
CTH, EIF4EBP1, ERICH2, MAP1LC3A, VLDLR, NFE2L3, CYP2C8

Decreased expression (112):
- IFI6 (interferon alpha inducible protein 6)
- UGT1A8 (UDP glucuronosyltransferase family 1 member A8)
- NR2E3 (nuclear receptor subfamily 2 group E member 3)
- NRBP1 (nuclear receptor binding protein 1)
- MAEL (maelstrom spermatogenic transposon silencer)
- ZNF492 (zinc finger protein 492)
- FOXJ3 (forkhead box J3)
- LPAR6 (lysophosphatidic acid receptor 6)
- PDE6A (phosphodiesterase 6A)
- FZD8 (frizzled class receptor 8)
- TMPRSS11D (transmembrane serine protease 11D)
- LOX (lysyl oxidase)
- FPR1 (formyl peptide receptor 1)
- TAS2R31 (taste 2 receptor member 31)
- ACTL8 (actin like 8)
- CYP2J2 (cytochrome P450 family 2 subfamily J member 2)
- FOXO6 (forkhead box O6)
- RLN1 (relaxin 1)
- HIPK4 (homeodomain interacting protein kinase 4)
- METTL23 (methyltransferase 23, arginine)
- CRYGN (crystallin gamma N)
- TDRD6 (tudor domain containing 6)
- CCDC85A (coiled-coil domain containing 85A)
- DGKD (diacylglycerol kinase delta)
- SH3BGRL2 (SH3 domain binding glutamate rich protein like 2)
- ZBBX (zinc finger B-box domain containing)
- KIF19 (kinesin family member 19)
- PPP1R18 (protein phosphatase 1 regulatory subunit 18)
- WNT3A (Wnt family member 3A)
- GEMIN2 (gem nuclear organelle associated protein 2)
- PM20D1 (peptidase M20 domain containing 1)
- BOLL (boule RNA binding protein)
- LGALS7B (galectin 7B)
- ARG1 (arginase 1)
- SCN10A (sodium voltage-gated channel alpha subunit 10)
- ARMCX5-GPRASP2 (ARMCX5-GPRASP2 readthrough)
- COL17A1 (collagen type XVII alpha 1 chain)
- PCDH17 (protocadherin 17)
- RSPH4A (radial spoke head component 4A)
- BEND5 (BEN domain containing 5)
- SPMIP8 (sperm microtubule inner protein 8)
- PLCL2 (phospholipase C like 2)
- SCNN1D (sodium channel epithelial 1 subunit delta)
- TP63 (tumor protein p63)
- SOS2 (SOS Ras/Rho guanine nucleotide exchange factor 2)
- WNT4 (Wnt family member 4)
- ABHD15 (abhydrolase domain containing 15)
- ALDH3B1 (aldehyde dehydrogenase 3 family member B1)
- ARHGEF38 (Rho guanine nucleotide exchange factor 38)
- PLSCR2 (phospholipid scramblase 2)
- RABEPK (Rab9 effector protein with kelch motifs)
- DYDC1 (DPY30 domain containing 1)
- OR8D4 (olfactory receptor family 8 subfamily D member 4)
- GANC (glucosidase alpha, neutral C)
- CYP2C18 (cytochrome P450 family 2 subfamily C member 18)
- CRYBB3 (crystallin beta B3)
- CRTAC1 (cartilage acidic protein 1)
- GJD3 (gap junction protein delta 3)
- DCLK3 (doublecortin like kinase 3)
- CLK4 (CDC like kinase 4)
- ATP13A1 (ATPase 13A1)
- KIAA1217 (KIAA1217)
- SLC2A10 (solute carrier family 2 member 10)
- STYK1 (STY kinase 1)
- IMMP2L (inner mitochondrial membrane peptidase subunit 2)
- SYCP3 (synaptonemal complex protein 3)
- SART1 (spliceosome associated factor 1, recruiter of U4/U6.U5 tri-snRNP)
- SLX4IP (SLX4 interacting protein)
- DCHS1 (dachsous cadherin-related 1)
- TPH2 (tryptophan hydroxylase 2)
- SPTLC3 (serine palmitoyltransferase long chain base subunit 3)
- MAN2B2 (mannosidase alpha class 2B member 2)
- GALNT4 (polypeptide N-acetylgalactosaminyltransferase 4)
- POU5F1B (POU class 5 homeobox 1B)
- ACSM6 (acyl-CoA synthetase medium chain family member 6)
- PHC1 (polyhomeotic homolog 1)
- BAG4 (BAG cochaperone 4)
- ARHGEF37 (Rho guanine nucleotide exchange factor 37)
- ZBTB8B (zinc finger and BTB domain containing 8B)
- ADAM9 (ADAM metallopeptidase domain 9)
- PABIR3 (PABIR family member 3)
- KCND1 (potassium voltage-gated channel subfamily D member 1)
- CCDC110 (coiled-coil domain containing 110)
- AFP (alpha fetoprotein)
- RGN (regucalcin)
- CASS4 (Cas scaffold protein family member 4)
- CDK6 (cyclin dependent kinase 6)
- LMTK1 (lemur tail kinase 1)
- PEAK1 (pseudopodium enriched atypical kinase 1)
- SMYD2 (SET and MYND domain containing 2)
- AK8 (adenylate kinase 8)
- PGAM2 (phosphoglycerate mutase 2)
- TXNDC16 (thioredoxin domain containing 16)
- CEACAM19 (CEA cell adhesion molecule 19)
- MAPK6 (mitogen-activated protein kinase 6)
- EBF3 (EBF transcription factor 3)
- NXF1 (nuclear RNA export factor 1)
- DPYSL4 (dihydropyrimidinase like 4)
- HECW1 (HECT, C2 and WW domain containing E3 ubiquitin protein ligase 1)
- RABL6 (RAB, member RAS oncogene family like 6)
- CEBPD (CCAAT enhancer binding protein delta)
- CCDC73 (coiled-coil domain containing 73)
- SOX10 (SRY-box transcription factor 10)
- COQ2 (coenzyme Q2, polyprenyltransferase)
- PYGM (glycogen phosphorylase, muscle associated)
- SMURF2 (SMAD specific E3 ubiquitin protein ligase 2)
- F2R (coagulation factor II thrombin receptor)
- DRC2 (dynein regulatory complex subunit 2)
- MOB1B (MOB kinase activator 1B)
- PIGB (phosphatidylinositol glycan anchor biosynthesis class B)
- MCTP1 (multiple C2 and transmembrane domain containing 1)
- ACKR4 (atypical chemokine receptor 4)
